Gene set: SEC24A
Species: Homo sapiens
Database: Harmonizome dataset CM4AI KOLF21J CRISPRi Gene Perturbation Atlas
Description: SEC24 family member A. The protein encoded by this gene belongs to a family of proteins that are homologous to yeast Sec24. This protein is a component of coat protein II (COPII)-coated vesicles that mediate protein transport from the endoplasmic reticulum. COPII acts in the cytoplasm to promote the transport of secretory, plasma membrane, and vacuolar proteins from the endoplasmic reticulum to the golgi complex. Alternatively spliced transcript variants encoding different isoforms have been found for this gene. [provided by RefSeq, Nov 2011] (NCBI Entrez Gene Database, 10802)
Set type: gene perturbation
Association: gene-gene perturbation associations by differential expression of gene A following perturbation of gene B
Measurement: gene expression by RNA-seq

Increased expression (272):
ZMAT4 ROBO4 KLRK1 CD14 TRIM17 CD160 CELA3A SLC35G5 TM4SF1 CNTNAP4 UNC13C KRT26 TRH SLC26A4 GPR52 HRH1 FAM187B LAPTM5 SLFN11 STKLD1 CD6 VCX2 NAPSA FGF23 MAP3K7CL
MS4A4A CCL5 WT1 GJB1 SPINK14 NAA11 TAS2R19 BMP3 LGALS4 TSHZ1 MRC1 CPLX3 ASGR2 OR4D9 SPACA4 COL15A1 PLK5 KCNE1 LRRC55 LRRC53 PAX3 FETUB LIN37 GUCY2D B3GALT2
PTGER4 HPGD C9orf152 MOGAT3 RNF39 SAXO3 OTOS ZNF726 CNNM1 MYH7 TRPC7 SPRR2A LOC124900192 ANO3 DOK7 F5 CSAG3 PTH1R CCN6 MINAR2 SPMAP1 LY6S IRF2-DT RPS21-DT NOTCH2NLB
NHERF4 H4C14 CPHXL MAJIN GARIN6 RTL9 MROH5 ZG16B HNF1B TEX101 CCDC13 CAPN14 ACTL8 OR2A7 KLF13 TAS2R31 SMPDL3A FPR2 SYCP1 COL19A1 TRIM67 ITK HMCN1 ASIC4 ABHD15
SBSN GJD2 PRR18 GLP2R C1QL2 TLR6 CXCL16 LDHAL6A CD48 PLVAP PRR29 TRPM8 GRK1 DES MORC1 CABP7 ZC3H12D CRYBA1 ARL13A GNA15 FEZF2 ZMYND15 FOSB DLX3 SYNGR4
LST1 CDH17 SPHKAP CARNS1 ANKRD33 TBC1D26 KCNK3 KCNK9 GRIN3B KISS1 PRM1 MEFV TEKT2 BCO1 CBX8 POU2AF1 GRIN3A ANKS4B CXCR4 ARHGAP20 SOWAHA ABCB1 HCRT ADGRA1 SAMD7
FATE1 BTNL3 OR52K1 PASD1 ZC2HC1B R3HDML TSSK1B VPREB3 TTC22 PCDHAC1 MS4A12 NRGN ASCL5 CD22 GPT FAM81B IGF2R LVRN CFP CHRNA10 NWD1 KIAA1755 SMPD3 PCDHGA12 TMEM255A
ASCL3 KIF12 DNAJB7 IFNE LGALS12 NMBR LHB MYLK2 IL37 CFAP126 ERVV-2 UBXN10 TMPRSS13 XCR1 GLIPR1 LANCL3 PCOLCE2 ISG20 GIPC1 ALDH16A1 ARHGAP21 ZNF318 LRRTM1 HIVEP3 H2BC5
CHST14 METTL21A TMEM236 CLCNKA ZNF519 AP1AR ZNF625 CEACAM1 EPC2 TTF2 SPMAP2L ITIH4 NMD3 CAB39 DST ZNRF3 ZHX1 GLRB NUP62CL CELF2 RORB GTF2F2 SEL1L3 RUNDC1 RAB32
SMIM43 ALX3 LIN52 PTCHD4 SCML2 ZNF169 DYM BCL11A TPP2 TBC1D32 FGD4 MPHOSPH10 ZBTB24 ADIPOR1 KCNJ12 PPP1R17 ARAP1 C3 PPP1R15B DRICH1 FOSL2 TCF7L1 MAGED1 FRRS1L KLHL28
MAPRE2 CIP2A RANBP9 PLCXD1 AMZ1 GRAMD1B MTMR9 SLC9A1 SATB1 COL27A1 PPOX ABCG4 ATP23 BMPR1B TMEM233 PIK3C2B ZNF420 MPP7 IFIT1 CEP135 SEZ6L2 KAZN

Decreased expression (175):
CD63, EGFL6, NELL1, MS4A4E, MYCBP, NDRG1, PAQR6, SHOX, PRSS50, SMIM47, HSF5, IFIT2, ATP6V0A4, VILL, OR8D4, TXN, NCMAP, DBH, NUDT18, NALCN, LRRIQ4, SPINK13, ZSCAN20, ATG4A, DENND5B,
CCDC68, C1orf115, BTBD19, ELL3, MUC6, PRSS36, PGAM2, FCGR2A, CDC25A, PDZRN4, TUBA1B, ERVW-1, TPT1, GDPD5, CHST13, HLA-DOB, FOXN4, GTF2A1L, RPL3, BTG4, VPS29, CCDC175, RPL18, OR2A14, VPS37D,
SLC17A7, PPP4C, EEF1B2, RSPRY1, ZNF853, ANO5, NPHS1, RPL19, SOD1, RPL14, VDAC1, PSMD6, PRR11, H2AC25, RUMY1, LOC122539214, LYG2, ADGRE5, LIMS2, BANF1, PCBP1, SPNS1, CLTA, LRRIQ3, COX6B2,
CATSPER4, CYGB, ACTB, TRAM2, MARCKSL1, GPKOW, RPL30, RPL9, UBC, ATP5MJ, U2AF1, PRDX1, NDUFV2, SMS, ITSN2, ZNF793, HSPA4, TUBB, SRSF2, CEP20, CTNNA3, PNMA8B, SYCE3, RPL41, CCT6A,
C22orf23, ZNF823, HIRIP3, CAVIN3, SMARCA4, C14orf119, TGFBR3, SRSF7, HCFC1, BTG3, STRBP, ZNF311, NIT1, DYNLL1, SAMM50, FTH1, IGFBP3, INAFM2, MIEN1, CCDC39, SUMF2, FKBP4, RBP7, LSR, IER2,
SNRPE, UCHL1, PLAGL1, LY6G5B, TBC1D16, STMN2, FOXA3, LRPAP1, ST13, EEF1D, ORC1, OST4, CCDC88B, PLSCR2, MAPKAPK5, TRIOBP, MGLL, PSMB3, SLC25A23, RPS10, KEAP1, UBE2T, RRS1, BST2, MSTO1,
IFNGR2, SLC6A9, ASCC1, RPS19, EIF4A1, SRSF3, ASXL3, CD164L2, IFIH1, CMTM1, XKR4, JAG2, TOMM6, HMG20B, MASTL, PRDX4, DUSP16, TMC4, BTBD10, CACNG5, PFN2, MYO5A, NUDT14, WDR83OS, MYL6B
